Organism: Homo sapiens
Source: Enrichr library RummaGEO DrugPerturbations 2025
Set type: genes differentially expressed after treatment with a drug or compound
Resource: https://rummageo.com/

Up-regulated or higher (1630):
OTX2 CCNA2 AURKB BBS7 PALM2AKAP2 UCHL1 SSC4D SLC38A1 IGFBP4 SUSD2 SPOCK1 KDR CHST9 TOX DCAF13 ANKRD12 SHMT2 ZNF711 ATP12A BST2 GPNMB RHBDD1 MPP2 BEND4 SNRPN
SLC7A11 ATL3 RRAS2 FAHD2B PRPH2 USP44 NEFH SLC47A1 JUN CNTD1 AP5Z1 MAN1A1 MCRIP2 ZFP82 PSRC1 ITGA2 RGL3 GRIK4 ANKRD18B KLF7 GAS7 GAD2 H2AC11 CSPG4 LGALS3BP
SIKE1 ZFP42 NECAB1 HHLA1 PIPOX GPT2 ATIC ST6GALNAC3 ADH5 QDPR LLGL1 ZNF10 IFITM3 CACHD1 FXR1 EIF4G3 B4GALNT1 TXNDC15 RPL39L COL18A1 PRELID1 PLSCR1 CTHRC1 ZNHIT3 GGT1
KITLG UGT3A1 CDH8 PIN4 DBN1 RAB3B TSC22D3 AAAS MAGEB2 MCL1 XPC SKIL CCDC172 ZNF829 SLC2A6 H2AJ FNDC4 DNMT1 RBMX UST SNX8 USP51 SPTBN1 VAT1 FXYD6-FXYD2
PITPNA UCP2 LYPD1 BRINP1 KCNK1 RPRM PROM1 OLFML3 CISD1 SLC35F1 SNAPC3 GABBR1 YBX3 ZSCAN2 INPP5F PCDHB16 GALNT8 PORCN ZNF773 H2BC14 ZNF486 TRIM2 ZSWIM7 HIPK2 CCDC167
PIAS2 B4GALT6 NRK GARS1 ALKBH3 SLCO1B1 EMB PCDH18 CTPS2 ANKRD11 UNC13A CD200 RAB37 ARAP3 GOLPH3L PLP1 DNM1L KCNJ8 ZNF681 FZD2 COL23A1 POU3F1 PPIA MMP28 RET
NMT2 NGFR CYP1B1 CACNA2D3 SCAMP5 LDB2 MLXIP MYO3A HOXB13 BMS1 SCARA5 ATP6V1E2 STX16 FOXL2 ARL10 SYAP1 EPB41L2 ZNF883 RANGRF ZNF121 RPL35A WNT3 FGF13 MLEC GPC6
CAAP1 HLA-C FOSL1 BCAS4 EIF3A MRC2 ATRX ZNF827 MELTF UBE4B CAP1 FLNC RBIS CASS4 RAC2 SELENBP1 UACA IFT56 COPS3 INA FOXN3 PHGDH PCNX2 MKRN1 SCRN1
SLC25A46 TPI1 SULT1A2 PTPN12 AP3B2 NREP SULT2B1 PMAIP1 CDC50B LRRC2 ZNF93 HRH2 IFT52 DPPA4 PRSS12 RUNX1T1 DMBX1 LPAR1 CXADR CXXC1 TLCD3B KLHL4 HIP1 CCDC15 HDGFL3
APCDD1 TP53I11 FAM216A TTLL6 ELOVL5 RAD51AP1 COL8A2 ZNF175 MEIOB VEGFB SLC44A5 C14orf132 MT1M DNAAF3 RTP1 RAN PIGL UTF1 CISH MICOS10 CYP2R1 RRAGC GCLM CERS1 ZNF608
MACROH2A2 ITM2A PTBP2 PELI2 RARRES2 SPINK5 SALL2 MARS1 JAG1 ASS1 TMEM98 CACNA2D2 TARS1 ERC2 ETV4 FAM184A FGF19 SMIM10L2B NR5A2 DUSP8 SERBP1 GALNTL6 TRIM28 TTLL7 SPAG7
MAPKAPK3 LDHD LRIG3 TENT5B SFRP1 SLC16A1 SAT2 ZIC3 TSTD1 BRD4 FTO ILRUN RNF41 AASS XKR6 RERE KDELR2 TMEM120B AKIRIN1 CXCL14 DHRS4L2 CSE1L NOTCH3 ZNF644 RPL32
CDHR1 AKR1A1 KCNQ2 ASNS TNFSF9 ESRP1 LARP6 LSM4 ZNF300 DNAJC18 F12 HDAC3 MRPL51 CARS1 UGT3A2 CNGA1 PTPRZ1 ZDHHC8 WNT5B MAD2L1 JAKMIP3 ZNF578 ANO4 MTOR FAM174B
SYT10 TMEFF2 GLG1 EMG1 ZNF134 CORIN ZYX PALD1 SCARB1 MRPL10 MCM7 DDX43 ZNF844 TRIM15 POU5F1B KIFBP ADCYAP1R1 TOX2 TSR2 GCHFR CFDP1 RESF1 USP33 POLE4 EXOSC9
DTX3 GSTP1 TLR4 PDGFRA SCN4A RFLNB HOXB1 ALCAM LRP3 FGD4 TRIM25 TESC ATCAY ASH2L SCML1 UNC5D SERINC5 RALA JADE1 EXOSC1 C5orf47 PLCD1 SALL4 PDE6G F8A1
SAMHD1 SPRED1 PTGES3 JMJD1C TCL1B DENND2C IGLON5 CCDC28B MYO1D RYBP NODAL IRX3 GNG7 RPL23 LARP1B USP9X FAM222B MEIS3 ZNF660 ZNF286A FOXA3 NLE1 GFM1 FAM162B ZFAND1
PPP2R1A SYNGR1 NUDT10 RPL5 PPP2R2C TEX15 WRN ARHGAP4 SLC22A2 B3GALT1 OXCT1 RPS6KA2 HS3ST3A1 MAPK8IP1 ZNF334 FSTL1 CTBP2 ANAPC16 CRIPTO INKA2 TAX1BP1 C12orf57 SLFN12 TPST2 IFRD1
CHST1 TDRD5 TBC1D16 KCNS3 MTSS1 SGPL1 SNX21 ELAVL3 RNASE1 NTS RPL26 ATP4A HVCN1 ZNF404 CLSTN3 ARTN GJA1 PCSK9 SALL1 EIF4A1 NAP1L3 MRPS23 TRIML2 INTS13 MAP6
PREX2 DUSP19 HEY2 GAL3ST3 CD44 UGT8 RHEBL1 TUBB2A ARPC4-TTLL3 CDKL5 FERMT2 TMSB15B SALL3 TUSC3 STAT3 ENPP5 ARSJ ETFRF1 COXFA4 CDCA7L POGLUT2 ARF3 RSPH10B2 KIF1B COL4A5
PELI1 PDLIM4 EIF1AX RHOQ APCDD1L CDC6 IRAG1 HOXB3 ARMCX3 LEFTY2 CHN1 IGFBP2 ZNF560 SOX2 ARLN CCM2L BLMH SLC10A4 ITIH5 CALCOCO2 EMC10 TRIM14 PPP1R14A SLC7A3 OLIG2
UNC119 SCGB3A2 SOX11 AP1M1 ZNF354C L1TD1 ZNF35 GET4 ZNF676 CRABP1 AGPAT4 UQCC1 CCT6A HELLS PRKAR2B BCL11A MYOCD NEFL PLAAT5 STOML2 AP3M2 KYAT3 WSCD1 ZNF605 HSD17B14
MOG SPEG CAMK1D GTF3C1 ALDH1L2 SERPINE2 SLC16A2 REEP2 KIF1C LCK SYT13 NDUFA9 RAB43 LRRC4B ABI3 JPH1 TMEM53 CBFA2T3 TERF1 CERS6 ZMYND8 NDN USP22 SLC6A6 SLC16A9
MMP9 BICD1 UNC119B WARS1 TAOK1 DPYSL3 DDIT4 RDM1 GPBP1L1 IFFO1 DHCR24 ZNF257 TYW3 TTC19 DRC11 PDLIM3 PLEKHB2 TTC39B ERLN GRIP2 N4BP3 TIMP4 HSPA12A MORF4L1 RPS6
PRKCB H2BC4 KDM4A ADAM23 BOK C19orf84 AKNA GPR37L1 PWWP2A PRELID2 ZNF512 GGCT LTA4H C17orf75 VSTM2A SLC5A9 VSNL1 PSMB6 DHX33 ZNF91 AFF2 SYT6 SLC4A5 CAPRIN2 ASCL1
PRPF38B DZIP1L HLA-B NIBAN1 BGN ADCY1 MTFR1 TMEM38A NUDT11 KIF1A JARID2 HELZ2 ARID3B CCDC88A FBLL1 NAGA ZNF136 EGLN3 CCDC63 SLC35F3 ZMAT3 CORO6 CA8 FBXO2 ZNF197
PROCR HSPB1 ZNF22 CCL26 ACOT8 ADGRL2 ERVMER34-1 GATA5 RPF1 CCNB1IP1 APOBEC3F PHB2 UBE2S ZNF254 SEZ6L2 ARL8B CDNF FGL1 CHGA ZNF548 STOM ITPR2 EDARADD HMX1 GPRC5B
APBA2 ZYG11A ZNF625 KIF7 TIMP1 ARFGAP3 RBM20 GPC3 ZNF667 ATP9A SAE1 NUP88 KCTD10 DFFA EID1 ADGRL1 TSPAN33 PCBP3 FUCA1 PRDX1 NES ZNF98 BRK1 TRIM24 NPM1
PLPP5 ANGPTL4 APOBEC3D VSIG10 WNK3 BACE2 FAIM2 PTGIS SLC7A1 NHLH2 COA1 RND3 EGR1 RAVER2 NLGN1 SLTM ZSWIM6 GNAI3 HPGD TRIB3 RTL8B SYN1 MT2A WIPI2 RNF114
MUC12 ERP29 CKB RNASET2 CAMLG EPHA1 LPAR4 GFPT2 ADORA2A DENR PCDHB5 IGFBPL1 PDZRN3 SV2A CCND2 STAT5B ZNF100 PTH1R TUSC1 SLC25A39 TOLLIP PTPN13 ZDHHC15 BBS9 OGT
RPL19 ABLIM1 RHNO1 PXDN CELF2 NPEPL1 AP2M1 YARS2 SBK1 ZFP57 WDR83 TXLNG PPP1R26 PIMREG FN1 ZC3HAV1 DRAXIN RASGEF1A GRB14 COL11A1 ATP5PB DKK3 DOCK3 ZNF492 SIGLEC11
ANTXR1 ARL3 DPH5 CALB1 ZNF135 FAM114A1 SPAM1 USP48 SLC25A11 TMEM42 MPRIP MID1IP1 PTTG1 TMTC1 NDC1 RASD1 GPX7 POLR2C SSR3 VCAN RFC2 SRSF12 SNX7 SCAMP1 CHLSN
GSPT2 CDA PYCARD GFPT1 SLC6A11 KHDC3L LRRC75A DST TRABD2B GAP43 CLCN4 RPS8 PTPN9 JPH3 CHEK2 PM20D2 GABRA5 PARVB SOCS4 UPP1 MAK16 DDX52 H2AC4 EIF1 CNFN
UGCG SEMA6B S100PBP KIF5C CNN3 RIMS3 HOMER2 STAT5A SPARC GPRIN2 C1orf52 CENPV PBDC1 HYCC1 TMEM51 PMP22 AMIGO2 DCLRE1B CACNA2D1 STAB1 CDH2 SEMA6A PPP1R1B SMIM24 ETV1
ZNF550 MRS2 SETD5 ZNF483 MUCL3 WDHD1 PTMS ENO1 ADAMTS2 LRP8 GARIN5A TOP2A LINGO1 ELAC2 KRTCAP3 EPHA7 KLK13 PCSK1N HYI WIPF3 BEX5 WBP11 IFI27L2 CXCL12 ELAVL4
PARG HMGN5 IFI16 GNAI2 RNF187 TMEM35A MNS1 LRRK2 TAC3 SEPHS1 PFDN4 NASP PRR5L CYCS CDH15 ADD2 SEMA3B DYRK4 ZNF423 ATP1B2 SORL1 CCNJ MAP3K21 ZNF791 SART3
UBE2G1 ERGIC1 PIK3AP1 THRA LITAF RBP1 MSN UMODL1 GALP OGA USO1 HAS3 MARCKS HOXA13 SMIM29 BMP4 KIF17 PYGB NXN CHST11 MTHFD2 IDH3A FABP5 LOC102724560 ANXA6
H2BC1 MAGED4B EPHB2 SPRING1 SERINC3 DHRS4 GGTLC2 RNF216 TPM2 PDZD11 MT1H MAGED2 FKBP1B SH3GLB1 CAVIN3 ZNF675 KLRG2 BRSK2 ALDOC TFPI2 SLC16A8 RAB4A HLTF RAPGEF3 SCG3
H1-3 NME4 PROC MRPL42 PABPC1 OSBPL5 FYN PCDH10 GABRB3 BCKDK TAC4 FAM171A1 FSTL4 ROBO3 CRABP2 GSTO1 CCDC68 MPHOSPH9 LONRF1 TEX30 ZDHHC19 SBSPON IGFBP3 WASF3 SAP18
TRDN CR1L ARL4D CLIP3 RND2 PRPS1L1 FJX1 RNASEH2A FMC1-LUC7L2 MEIOC AJAP1 ZNF66 NKX1-2 P3H4 PIM2 NETO2 CNIH4 PLAT JAML VCL SMC4 SPRY4 PAIP2 ENPP1 PLEKHG4B
RASGEF1C ZNF418 ARL4A CCDC124 CISD3 BOD1 ETNK1 ECD EIF4EBP1 PTP4A3 ESCO1 NLRP7 CDCA8 SOX4 KIAA0040 PECAM1 ENPP4 MDN1 RPL7 VSIG10L RPL22L1 SARS1 PLEKHO1 CD24 NFE2L1
PRMT2 ODAD3 MAP4 RPL15 SPAG8 SRPK2 GALNT12 ARRDC2 HPN BEX2 SFRP2 CACNG7 MACF1 WWP1 HAP1 MICA LHFPL3 LPGAT1 ZIC5 TXNIP DCP1B SLC22A17 CARD11 RPAIN CREB5
MYB CPT1A YARS1 ZNF618 CHAC1 CACNB1 TUBB2B PPP1R1A ADA2 AP2B1 SESN2 SIX1 TLCD5 CDKN1C PLCB4 TBKBP1 WDR55 TRIM59 FBXO43 ZBTB39 LYPD6 ZSCAN10 CAMKV UNC5B STAC2
PELP1 ARSI DCTN2 P2RX1 ZNF462 ACBD7 COL26A1 POU6F1 TCOF1 DNTTIP1 GRB7 RSBN1 ACAD11 GADD45GIP1 AP1S2 CHST6 CGNL1 KCNN1 ZNF738 ANKRD18A ACOXL RAI1 PKMYT1 ECI2 DEPTOR
TAFA5 ADAMTS12 PGGHG MTF2 CTNNBIP1 MAP3K13 PRKG2 ID1 NMU FRAT2 TMEM229B MBD1 TAMALIN ARMC1 LMCD1 NACAD ERCC2 VRTN SLFN13 MICOS10-NBL1 MID2 PLSCR4 PRDM14 RIGI STOX2
SYN3 MARCHF3 NUAK1 RAB39B KATNAL1 HSP90B1 DENND10 NME5 VANGL2 BTN2A2 GMPR EIF2S3 EPHB6 TRIM44 ATPAF1 TCERG1L IL23A ENO2 VIM M1AP BCAT1 HOXA7 SLC17A9 TRO PTPMT1
MRPS35 MIER1 SF3A3 C9orf72 NFATC4 GYG2 REST MAP9 PBX1 SCCPDH SH2D3C PHF21A MSH6 ZNF469 SMIM10 TMEM215 ASRGL1 PLEKHA5 STK17A EPHX2 SMARCA1 CETN3 FABP6 CLSTN1 GBGT1
EHD2 INTS15 MALSU1 TSPO TRIL KYAT1 ELFN1 BDNF MAP1B CYB5A LASP1NB FUBP1 MTREX FGF4 THY1 STK33 ZNF729 HSPA4 TECPR2 NID1 NCS1 GDF15 VAT1L NSUN7 ANOS1
ALPL CCDC71L NOL4L A1BG SHC2 RAB3GAP1 MYO5A PRAF2 EPHA8 GASK1A SHC3 H1-1 NDUFAF7 TMEM220 GYG1 PALM INPP1 MYO10 ZNF502 CRIPTO3 NANOGP8 ACOT7 CRMP1 ZIK1 ARHGAP22
SP5 CKAP4 SLCO4C1 GSDMD ATAD5 RADIL ABHD12B MAPRE2 SURF6 ZNF208 UBTD1 CD82 GDAP1L1 GPR160 NINL SMOX ZNF154 ASCC1 MAGED4 KAT7 TCF19 NRXN3 CHST13 MT1E PROK2
GAPDH C19orf85 BBS5 NQO1 LIN28A VENTX OLFM1 SNCB TSPAN18 ATF7IP TUBA1A GPRASP2 VASH2 MEGF6 MLF1 PPP1CC DMKN TCEAL8 ZRSR2 KCNG3 FLNA ELOVL4 CBR1 ANO5 AIPL1
DIAPH2 IRS1 UGP2 ITGA9 PGAP6 RBPMS2 MFSD2A PRICKLE1 TMEM47 PTPRN PTGR1 HMGA2 NPIPA5 LFNG HACD1 CCNJL VRK1 MPV17L SLC1A4 CLDN10 ZNF875 NRAS HAUS6 SH2B3 SPIRE1
IL15 GRID1 CHST15 IQGAP2 AVL9 INPP5J TRPV4 CALM3 YWHAE RB1CC1 KCTD14 TSLIG1 METAP2 ARSL LIN9 PAPSS2 BCL7A C1orf226 EPDR1 PRRX2 POMC LRCH2 KCNJ12 NAA38 ARG2
MBD4 HCK ASAP2 CEND1 PRDX4 GPR3 ZNF619 TUBG2 ALDH3A2 TCF7L1 C1R PGRMC2 SNCG TBCA MMP24OS FKBP5 GUCY2C TOMM7 ALDH2 MT1A SDC2 AUTS2 RHBDL3 DSCAM DDX56
EDIL3 EIF4E3 DR1 CCDC112 KIF3C LRRN1 TRIM61 ASB9 C1QTNF2 EML1 ADNP MAN1C1 COL6A2 SUSD3 ATP1A2 GPR27 BEND5 CDRT4 TRIM71 SNN PDPN MIEN1 PDE9A HTR3A SMARCA5
PRXL2B GNPDA1 PCYT1B CRYM NT5DC2 GSG1L MYEF2 CLDN19 MPP3 LIMD2 THEMIS2 NAP1L2 TUNAR BRWD3 BARX1 MAP7D2 HERC6 PLAAT3 MEGF10 B3GALT5 CECR2 WDR3 MTA3 EHHADH GOLIM4
LGI2 PSMA2 PGBD5 TSEN2 UBE2V1 FBXO44 LGALS12 GNG4 FIMP1 ZDHHC9 TMEM59L MLF2 GLT1D1 CIB2 RPL11 RELB NRIP3 SHPK CSDE1 S1PR5 GUCA1ANB-GUCA1A HUS1 HERC2 PPIC SOX9
LARS1 CASC3 CIMAP3 TBC1D23 ATP2A2 SACS GPR63 KLHDC8B SYT14 HSP90AB1 TMC6 SCG2 BMP7 VCP AACS HIPK1 MT1F SESN3 SNTA1 TCF7L2 CLIC2 ORAI1 CXXC4 PODXL TUB
MPG IFITM2 SHISA9 GLIPR1L1 CYP2S1 EPHX3 WWTR1 SLC18B1 DNAJC8 HSD17B4 PDHA1 EPHB1 FAM107B RSRC2 HLA-DQA1 TOX3 TMEM92 APBB1 SCN5A HNMT RPA3 PTK7 GDI2 CEBPZ KIF2C
EPHA4 TKT USP32 IL17RD NCOR1 PVR CHIC1 TSPAN17 HSPA9 ACVRL1 ECH1 SLC22A25 CERK LRFN5 REEP6 EPB41 NDRG4 IFIT5 MDK RUMY3 DUSP9 KCNH2 LPAR3 B4GALT5 PGM1
PKN1 CYP1A1 CDIP1 EDA KIF15 PTGS1 SCO1 UPF3B TCEA1 EFHD1 ZNF106 IRX1 KCNK15 PSIP1 CMKLR1 DUSP6 UTP11 MAPK6 CDCP1 RIIAD1 ARMCX2 PLAAT4 BACC1 NIPSNAP1 TMEM232
SIRPA NSD1 PSMD11 SMARCC1 KIRREL1 DCAF12L1 MFAP2 DCLK1 DPYSL4 H4C15 IRS4 SOX21 C1RL RBP7 SMIM7 PSD3 DBNDD2 ID4 AK4 BARD1 IFITM1 PIGA SLC4A1AP SULF2 PCOLCE2
TFAP2B ASPHD2 BLVRA TRNP1 ETV5 TTC39C MAGEH1 SBK2 CPE IRS2 SYT2 GPX3 PTPRD EFNB3 KLHL7 ZCCHC17 NANOG OTULINL LRRK1 ZNF532 GDF3 ABI2 ADGRE2 ZNF682 FLII
LYNX1 TMEM108 LPCAT3 TNRC6C YWHAG EEF2 DDX19B ZFYVE9 PCDHGC3 MSH2 ZNF649 TLL2 GATM PRIM1 PRDM1 ATP5MC3 TET1 LDOC1 GLI3 TRIB2 KLHL3 PHLDA1 RPAP3 DDX27 CPXM1
ZNF518B FANCD2 MAD2L2 TRIM69 SPSB2 GABARAPL1 PDZD4 PMEPA1 SYN2 COL4A6 SLC43A1 IGDCC3 CD83 SP4 CD81 SENP2 AK3 CAVIN1 IDS IPO7 HOMER3 SACK1F MIMS2 RRM2B DECR1
AIFM1 EPPK1 CNBP PRAC1 TIMM44 SHF SNCAIP C5orf63 UBXN11 PCK2 BTF3L4 RBBP7 SPTLC2 PPTC7 MT1G PANX2 HLA-A GLI2 TENM1 HLA-DRB1 DGCR6L TPP2 TCF7 NSRP1 CCZ1B
DPP10 NRN1 AARS1 GSR METAP1

Down-regulated or lower (1026):
DIS3, ARHGEF33, SLC7A4, C8orf82, SUCLG2, SERPINB9, RPS21, ENAH, CSRP1, CTSH, INSL4, ITPRIPL2, AFDN, RAB6A, ZC3H18, UBL4A, ANP32B, PMEL, YDJC, CMTM6, UBE2E2, N4BP2L2, RBBP8NL, HPS1, PTPRF,
ATAD2, FOXG1, UMPS, PDS5B, TOPBP1, CIMIP2A, NDUFB4, MIDEAS, ACTR2, ARPC5, SDHA, SORD, PPP3CA, ISM2, DTX4, SCD, CCT2, PPCS, CD151, SYNPO, ZHX1, ERVW-1, GTF3A, AIF1L, CTTNBP2,
DHX34, CUL1, XAGE2, SLC49A4, LYN, KMT2C, PERP, PTPN18, PSD4, RAD23B, LHFPL6, ROMO1, ALAD, DSG2, PALLD, TFF1, RPS3, EXOSC8, FOLR2, TSPAN5, MUC1, PIEZO1, CHMP1B, C2orf72, NPC2,
ANO6, SPATS2L, MSX2, SEC61A1, MON1B, LY6E, CDX1, CTNND1, DND1, CAND1, PCLAF, C6orf132, PHLDB2, SMAGP, PLXNA3, WDR64, RBM47, PTK2, CLIP1, KCNN4, RAB2A, HOMEZ, CASP14, KHDC1L, MAN2A1,
RNASEH2C, APLP2, PKP4, NR2F1, QKI, TCEAL4, ALG9, RPL9, GPD2, PLXND1, BEST1, COL12A1, FERMT1, PROSER1, TCAF1, PTGR3, TTC7B, ELF4, EFHD2, DSPP, UXT, RBM26, LY6L, SREK1, RAI14,
CXorf65, SLC39A4, BRI3BP, RABL3, CENPB, CRACDL, GASK1B, UTY, MED4, SLC39A8, LAD1, PPARG, RBMS1, SLC6A19, ISY1-RAB43, RRP7A, ITGB5, DVL3, MAN1A2, DNASE1L1, TBC1D5, POLA2, DLX3, LRATD1, MAGEA12,
L3MBTL2, NPFFR2, ANKUB1, ATP5F1E, SLC35E3, DCAF6, LAMP2, DDX17, ASCL2, NDUFAF8, HOOK3, PEAK1, NKAPD1, TMEM123, GALNT11, CHCHD10, HOXC6, HIC2, ANKHD1, ANKH, PRPF38B, PIKFYVE, ANKRD33B, MPZL1, EZH2,
TSC22D1, VDAC3, REEP1, FBXO9, CRYBA2, FHL2, CMTM4, MYD88, TCEAL1, THSD7A, MRPS34, MDM2, ANXA9, COX4I1, SP6, ELOVL6, SMDT1, GLYAT, ZFHX3, CORO2A, SLC25A36, SLU7, ASIC1, IPO8, SMARCA2,
ABT1, SUN2, FBXL3, ITM2B, TRAPPC5, ARPC1B, PCSK6, IRX2, FRS2, KAT14, SLC12A9, EXOC3, NEURL1, PTGES, NFKB1, MACROH2A1, PHPT1, HMOX2, SLC2A1, LRRC61, COLEC11, CLIC3, FAM90A1, BRD2, MRPL52,
RPS16, MRPS31, CTSB, MRFAP1L1, NOP14, LRRFIP1, CSAG3, TOX4, LAMC1, HEPHL1, ATP6V1B2, SRPRB, ISYNA1, TMEM245, GAB2, ARHGAP18, SLC25A15, HACD2, CEP78, RPS19, HRNR, TARDBP, ANKRD17, YAP1, PTGDS,
ATP6V1C2, ARL4C, BTG1, LRP2, ACKR2, CALD1, ZFY, MYEOV, VWA1, ACTN1, TGOLN2, NKD2, MYH9, TMPRSS4, UFD1, ELOF1, ALDH5A1, LMAN1, DLX4, FIGN, SSBP3, SNX5, COX20, MTMR1, PPP1R12A,
EGFR, CALM1, C19orf12, TPM1, SLC7A2, ZNF800, BKGD, GCM1, SERPINB1, LMOD2, JDP2, HSPH1, FNIP2, FDX1, CEBPA, LRP6, ROPN1, GCSH, MSL2, NMRAL1, NPIPA3, TMCO4, CKAP2, LMNA, NDUFA5,
RNF128, TMEM191C, EI24, LAMA1, NAGK, LMBRD1, IMPA2, SEPTIN7, COX5B, GGTA1, RUNX1, AGPAT5, TBC1D20, CYP2C18, TRIO, MUC15, NCAPH2, FSTL3, SPPL2A, RAD51C, RRM2, ST3GAL6, SLC16A3, UFM1, ERO1A,
RABL6, SRD5A3, POMP, STT3B, SNU13, CSAG2, SRSF5, SUGT1, EPN3, BIRC2, SFTPA2, WNT6, ATP5MG, KRT19, DYNLL2, ENG, RPL14, CSNK2B, HOXC13, ZDHHC14, ZDHHC24, ANKRD49, RIN3, RAB14, RHOU,
COMMD6, DERL1, CARHSP1, IRAK1, ADAP2, EMP2, ETV6, PDIA3, NEMF, CDKN1B, PUS7L, ARPC2, CAV1, IL36RN, RFC3, USP9Y, MNX1, TPM3, FBXL8, RNASEH2B, SNRNP25, TBC1D9, KANK4, CLDN4, GDE1,
HS3ST3B1, GUK1, COLEC12, DYNLT3, GNB4, SPCS3, AMDHD2, CHML, TMBIM4, GRB2, IQGAP1, ATP5MJ, HPCA, HNRNPU, COL4A2, PKIA, ZC3H13, OTULIN, POLE3, FBXO4, VPS37B, PFKP, MCUB, DLX6, ATP6V1A,
STT3A, RWDD2B, OSTM1, NPEPPS, SLC12A2, HOXB7, PLA2G12B, KCTD12, PPP1R3D, CLPTM1L, PXMP4, RPS26, DDX3Y, EIF1AY, MYO6, ACTN4, TM7SF3, LAMB1, FAM120A, PITX2, MXRA8, CANX, PITX1, JAG2, ERAP1,
STARD10, EFNA1, GDPD2, TOR1AIP1, ESD, LLPH, DSC3, MTRF1, ZNF512B, TAF11, GK5, GPR157, HDGF, WWC1, LILRA6, LEP, EZR, TRERF1, EIF3H, AKAP11, TOMM22, CCND3, NUDT18, RASSF2, SPOPL,
NAP1L1, RPL21, CD55, HOXB4, PLTP, KRT23, TFEB, H3-3B, C1orf21, NENF, TMEM185B, CIDEB, ANXA8L1, DENND1A, MYO7A, CFL2, RPLP1, COMMD3-BMI1, GATA2, TOR1AIP2, CENATAC, GXYLT1, KLF6, FZR1, GABRE,
ALPG, NAA16, NDUFS6, DNPEP, TIMP2, LTO1, NR1H3, NBPF20, FCGR1A, TIMM21, ERC2, NSD2, SSR4, PIGU, ENOSF1, UCHL3, TENM3, STEAP1, U2AF1, DLGAP4, B3GNT2, COL27A1, EME2, CRYBG2, VPS29,
RPS27L, DDX49, SLC20A2, KHNYN, USP15, NBPF8, GREB1L, RBM23, NBPF10, CYRIB, C18orf32, DYNLRB2, LGALS12, THUMPD2, SRC, NDFIP2, TPD52L1, PRMT7, TPT1, EIF4E, ATP1B3, PTBP3, RPL31, CLMP, SLC6A15,
CYBC1, AP5B1, FYB2, SUPT16H, SCAMP2, CDC25B, TBL2, RAB11FIP4, PRRG4, HNRNPAB, ARID3A, CDV3, PSMF1, CXorf49B, CAPN2, MYL11, TCF25, ANKRD6, RAP1B, LIMA1, IP6K3, GDPD3, ATP11C, VAPA, MXRA7,
CCDC59, INIP, DNAAF11, CIP2A, HAVCR1, POLR2F, AFAP1L1, CDK2, FBXW5, RDX, ADAM9, FAU, TRPM1, PEX26, TSHZ1, FAF1, HMGB1, TUBB4B, APRT, OBI1, TCF7L2, YAF2, DYRK2, WNT7A, VPS4B,
ZFAT, KCNJ13, IL6ST, ATP6V1B1, SYNJ2, IDH2, FUCA2, SHISA5, NR2F2, FAM161B, ELF3, PAQR8, CFAP68, CUL4A, CTSZ, ZNF436, ALG5, GLE1, RAB3IP, ABHD5, RFK, PGP, LEPROT, CNDP2, LRPAP1,
TNIK, PEG3, FAABTP, TBC1D9B, RPS4Y1, JUP, SRP14, SPART, SPOP, NEK9, TGFB1, OSBPL11, PLXDC2, TFDP2, FOSL2, SPDL1, CCDC14, TRMT6, PAX8, CDK11B, RPL22, INTS6, APOBR, DAB2, SRRT,
CCNE1, TGFBR3, CISD2, BAG1, CWC15, GCNT3, POTEI, TAF1D, ANXA2, MED17, SKA2, ILF2, TANC2, DNAJC5, PPP1R36, PDE4DIP, UQCR11, HTATIP2, AFTPH, PPP2R5E, PRR5, HBG1, MED12, PSME3IP1, MAP4K5,
CDKN2A, FTH1, TIMM8B, CCBE1, ABCG2, NOP56, BHLHE41, DCBLD1, ZNF385A, SATB1, B2M, CNOT7, DIAPH3, NDUFV3, ADGRG1, CYP19A1, TPGS2, MTUS1, DLX5, NUP107, BCLAF1, UBE2J1, MMP19, DPP9, BRD9,
KIFC3, TRIM4, RBM22, PAPOLA, VPS72, KTN1, PDE12, MBNL3, PPME1, ZMYND11, OR5H1, RNF149, CAB39L, WNT7B, SMIM14, TLE3, ANP32A, DPEP2, AMOTL1, APOL4, VGLL1, ATP2B4, MFAP5, TIMM17A, FAM156A,
ATP6V0E1, ZFP91, SLC25A37, PARVA, B3GALT6, ECHDC1, TBL1XR1, OLR1, SPRYD7, SERTAD4, ABHD17A, DNPH1, CCNT1, MGAT4A, TMOD3, CD47, KRT24, PFKL, GSK3B, CEP57, MRPL11, WBP4, TMEM94, CLEC1A, CARD18,
MESD, MOB3B, BTBD7, RETREG1, SETBP1, KRT18, MRPS5, PET100, USP3, TNFAIP8, JTB, NFKBIA, PKN2, SUSD1, CEBPD, MIURF, GJA5, GATA6, USP47, CORO1B, FANCE, ATP5F1D, LRRC58, HOXC9, METRNL,
SLCO4A1, MGLL, THOP1, TIMMDC1, CNTNAP2, DUS1L, MICALL1, NDUFAF3, SCAF11, BORCS7, NDUFA6, ARL6IP1, WLS, NHERF1, TLE4, TINCR, PDPK1, ITGB4, RTN4, CNRIP1, SDC4, BCL9L, POMK, TRIM13, C9orf40,
RBM3, GALNT1, SFXN4, EEF1D, RPLP2, GPAT4, YWHAH, LY6G6C, PGF, SOCS6, TAOK3, NBPF14, ADI1, SVIP, ZBTB7A, TRHDE, ALG11, MYOF, NCOA6, DSTN, CPM, PLEKHA6, PSMD5, CA12, TMEM52B,
SLC25A21, NADK2, E2F1, COL21A1, NBPF1, CTSV, ASXL1, TSPAN14, RNF103-CHMP3, CHEK2, BASP1, FBN2, RIOX2, KCNH5, SHTN1, ARHGAP5, TFAP2A, PAWR, HEXIM1, AAK1, SEPTIN11, BRCC3, BRCA2, MAP4K4, C14orf180,
GSPT1, MMP14, FYB1, PTPRE, MARCHF6, SACK1H, INSIG1, IAH1, LGALS16, MYZAP, TBC1D4, C1GALT1C1, MTMR2, RAB33B, ACER3, TRABD2A, CERCAM, C8G, TBX2, EEA1, SH3BP5, LY6D, HOMER1, RPL37, SYTL3,
EEF1B2, SORBS2, SNX6, AKAP17A, PHACTR2, ATP6AP1, MRPS21, SLC44A2, CHGA, SACK1B, LAMP1, RIPK1, PSMD7, DEK, ANXA11, TINAGL1, TMEM223, RPL15, SKAP2, LCNL1, GATA3, MKI67, SRPK1, MXD1, PTN,
PLEKHF1, VGLL3, BMF, RBM25, CCND1, STRN, DLC1, MORC4, BBX, FSAF1, SUCLG1, CHD7, DPF3, ALG3, OSBPL10, RRP1B, CMTM8, KDM5D, RPS4X, NAA50, SGPP1, OLFML1, OGFOD3, SLC28A3, LAMA5,
HTRA4, NR6A1, STXBP1, NUDT22, ASAP1, SLC7A6, RAB31, FAM13A, ARHGAP10, RXRA, PPT2, GPANK1, WNT10A, GTF2IRD2B, RAB40B, EIF5, NPAS2, GLB1, EPS8, TMEM106C, RPS23, PGCKA1, YTHDF2, TCERG1, SQLE,
ZNF148, YTHDF1, RPL27A, SERTAD2, ALPK3, TTC7A, BAD, CCDC125, BZW1, CMBL, LMBRD2, FAM89A, POLR2L, TMPRSS13, ETS2, FBXO25, NXPH3, ZNF367, RAB11FIP1, VPS50, SH3GLB2, NNT, LNPK, NSFL1C, RGS16,
TMCO1, SLC27A6, TTC12, GSE1, SYNE2, SEPTIN14, DLEC1, ATMIN, KRT8, TMED10, TSEN34, NSD3, HLA-DRB3, ATAD3B, EPAS1, CHMP4B, KRR1, FAM120AOS, GCC1, HGSNAT, GUCY1A2, PET117, CDC42EP3, CSAG1, HEBP2,
EPHB4, SLC12A3, ACY1, MAP3K20, RPS28, YEATS4, MAMDC4, TEAD1, TMA7, KMT5A, ZNRF1, SLC66A2, MORN3, PRPF19, FOXRED2, ODR4, PLAC8, KCTD20, EGFL8, SMAP1, CFAP210, AMOTL2, ZFP36L1, LYPD2, TCEAL9,
WDR45, RPS27A, MAGEA3, SNRPB2, CHRM5, RPS20, RER1, NUFIP1, CNOT2, PIK3CB, MYCBP2, GM2A, ACTR6, DAG1, SNX18, RASGRF1, SH3GL3, PLEK2, TACC1, CSF1R, EPB41L3, CDKN2C, UPK2, PTP4A1, LIMS1,
ATOX1

Set: GSE216043 10 V 8 CISPLATIN HUMAN
Study: GSE216043
